GSE180951 2 V 3 BLEOMYCIN MOUSE
Mus musculus, Enrichr library RummaGEO DrugPerturbations 2025

Study: GSE180951
Set type: genes differentially expressed after treatment with a drug or compound
Resource: https://rummageo.com/

Up-regulated or higher (493):
a, Abca9, Abcc8, Abcd2, Abhd18, Abracl, Abtb3, Acot7, Adamts14, Adamts16, Adamts7, Adgrg5, Aen, Afdn, Ak3, Ak4, Ankrd12, Ankrd2, Ankrd35, Anxa2, Ap2b1, Arhgef10l, Arhgef37, Arl4c, Arsi,
Arsk, Atp1a3, Atp1b4, Atp2b4, Atp8b4, Atrx, Atxn3, B3galnt2, B3gnt2, B4galnt4, Bcan, Bcl11b, Bmx, BOD1L1, Brms1l, Btbd7, C1qtnf1, C1qtnf5, Cacna1a, Cacna1g, Calhm5, Casp8, Cbx3, Ccdc182, Ccdc33,
Ccdc78, Ccl5, Ccnd2, Ccnt2, Ccr2, Ccr8, Cd14, Cd226, Cd27, Cd2ap, Cd300lb, Cd3g, Cd7, Cd8a, Cd8b1, Cd96, Cdc37l1, Cdk15, Cdk18, Celsr1, Cers3, Cers6, Chchd5, Chgb, Chst8,
Chuk, Clec5a, Clnk, Clrn3, Clstn3, Cma1, Cmpk1, Cmtm1, Cnot6, Cog5, Col11a1, Col15a1, Col16a1, Col5a3, Cpsf6, Creb1, Crip1, Crisp2, Crk, Crtam, Csf1r, Csf2rb, Cst7, Ctnnb1, Ctsw,
Cxcr3, Cyth4, Dapk2, Dapl1, Dcaf13, Dcun1d3, Ddx46, Dennd6a, Depdc7, Derl2, Dhcr24, Dmrtc1b, Dmtf1, Dnajc19, Dnph1, Dock5, Dok2, Dok5, Dscaml1, Dusp26, Dut, Ears2, Ecrg4, Elovl2, Elovl6,
Emilin2, Enam, Eno4, Eomes, Epcam, Ephb6, Erbb4, Erc2, Ermn, Evx2, Eya2, F13a1, Fam111a, Fam120b, Fam187a, Fam20c, Far1, Fasl, Fcer1g, Fcrl5, Fgf11, Filip1l, Fmr1, Fmr1nb, Fn1,
Foxi2, Foxl2, Frem1, Fsip2, Ftsj3, Fut7, Fyb1, Gata1, Gatm, Gfap, Gfm2, Ggh, Git2, Gnas, Golga1, Golm1, Gpc1, Gpr17, Gpr35, Gprin2, Gprin3, Gria1, Grk3, Grk5, Grm6,
Gsap, Gzma, Gzmb, Gzmk, Hao2, Havcr2, Hdx, Herc3, Hexd, Hid1, Hip1, Hjv, Hnrnpr, Hook3, Hoxb6, Hoxc6, Hps3, Hrnr, Hs3st4, Hs6st2, Hspa12a, Hspa1l, Htr1a, Hus1, Ido1,
Ift54, Igfbp4, Igsf6, Il1b, Il2rb, Il9r, Rif1, Iqgap2, Ireb2, Irf3, Isoc1, Itgad, Itgae, Itgam, Itgax, Itk, Kansl1l, Kcna6, Kcnc2, Kcnc4, Kcne3, Kcnj8, Kcnk12, Kcnt2, Kctd21,
Kctd4, Kctd9, Kdm1a, Kif6, Kirrel2, Klhl33, Klk9, Klrk1, Krit1, Krt77, Lad1, Lama4, Lancl3, Lat, Lck, Lmo7, Lmod2, Lmod3, Lpar6, Lpgat1, Lpl, Lrp1, Lrp12, Lrrc9, Lrriq3,
Luc7l3, Lypla1, Mafb, Magt1, Map3k21, Mapda, Mapk12, Marchf10, Masp1, Pcm1, Lpcat4, Mcmdc2, Mdfic2, Mdm4, Med14, Minar2, Mitd1, Atr, Mmp14, Mmp20, Mob1b, Mosmo, Mrln, Msh3, Mtarc2,
Mtch1, Mtif2, Muc17, Muc21, Myh15, Myo16, Myo1f, Mypop, Nat10, Nav1, Nbeal1, Ncbp3, Ncoa7, Ncr1, Ndufa5, Ndufs1, Neu3, Nid1, Nin, Nkain3, Nkg7, Nkx6-1, Nlgn3, Nme8, Nol8,
Nqo1, Nrarp, Nrdc, Nrg1, Ntng1, Nxpe4, Ogt, Olfm1, Optc, P4ha2, Pan3, Pate2, Pax2, Paxbp1, Pbrm1, Pcdh19, Pcdha8, Pcsk1, Pdlim4, Pibf1, Picalm, Pik3c2g, Pik3r6, Pkd2l1, Pklr,
Pla2g4d, Plekhg6, Pms1, Pou2af2, Pou3f1, Ppa2, Ppia, Ppm1h, Ppp1r9b, Prkch, Prkn, Prkrip1, Prpf40b, Prr33, Prrt1, Psapl1, Ptms, Ptpro, Pvrig, Pwwp2a, Rab22a, Rab3gap1, Rabgap1l, Racgap1, Rad1,
Rad50, Ramp1, Ramp3, Rap1gds1, Rbbp5, Rbfox3, Rbm5, Rfx8, Rimkla, Rassf4, Rinl, Rlig1, Rnf32, Rps6kl1, S100a14, Sall4, Samd9l, Samhd1, Scai, Scart1, Scgn, Scml2, Sec22c, Selenov, Sema4a,
Senp1, Septin7, Serpina9, Serpinb10, Setd5, Sh2d7, Shprh, Sirpa, Skap1, Slamf6, Slc12a1, Slc12a2, Slc12a7, Slc25a40, Slc25a48, Slc26a2, Slc35a3, Slc37a3, Slc6a19, Slc9a2, Slf2, Smarcb1, Smim33, Sncaip, Snn,
Sos2, Sp8, Spag17, Spata20, Spire2, Spopl, Srgap2, Srpk1, Sstr3, St8sia6, Styx, Styxl2, Sult1a1, Syt16, Syt6, Tafa3, Tal2, Tars1, Tasor, Tbc1d2b, Tbx21, Tcaf2, Tcap, Tcf7, Tdrd5,
Tdrd9, Tdrp, Tent2, Terf1, Tex44, Thap2, Themis, Tia1, Tifab, Tm6sf1, Tmem70, Tmpo, Tmx3, Tnc, Tnfaip8, Tnfrsf4, Tnfsf12, Tnfsf4, Tnfsf8, Tnnt2, Tnpo1, Topaz1, Trim66, Triml1, Trip11,
Trpc3, Trpm1, Trpm6, Ttc16, Ttc9, Ttc9c, Ube2l6, Ube3a, Ube3c, Ubl4b, Ucp1, Uggt2, Ugt3a1, Uhrf2, Ulk4, Upp2, Ush2a, Vat1l, Vezt, Vps13b, Vps26b, Vstm2a, Wapl, Wdr37, Wdr43,
Xirp2, XNDC1N, Xrcc6, Xrn1, Ywhah, Zbtb18, Zbtb26, Zbtb37, Zdhhc21, Zfc3h1, Zfp207, Zfp329, Zfp804a, Zfyve16, Zmym6, ZNF397, Zswim9, Zup1
